Set: 4-Chlorophenylguanidine
Species: Homo sapiens
Database: Enrichr library LINCS L1000 Chem Pert Consensus Sigs
Set type: genes differentially expressed after treatment with a drug or compound
Resource: https://maayanlab.cloud/sigcom-lincs/#/Download

Up-regulated or higher (247):
KRT18, OLFM1, GSTA1, CXCL13, ZW10, GRK5, SH3TC1, SULT1C2, BDNF, ALG8, ARMCX2, GSTM3, AIM2, HMGA2, OBSL1, SLC3A1, CTC1, TACSTD2, APOH, RTN1, DNAJA3, RRP12, MPRIP, BST2, ABLIM3,
SDC4, NHERF1, SLC75A1, CRIM1, ERAP1, CAST, GALNT10, TPST2, KLF7, VNN1, NTS, ADRA2A, HSPA1A, ZYX, PEX6, LAMB1, BEX1, AAMDC, ASCC3, CCND1, CD151, KCNJ15, KRT1, SERPINH1, SERPING1,
MORC2, KDM5D, TIMP3, BLNK, GBP1, ACADVL, EIF1AY, JMJD6, F13A1, SERPINE2, STAB1, VTCN1, CBS, SPRR1B, CCL19, IGF2BP2, APOB, GC, SPRR1A, TAF1D, ALB, CNOT4, ANXA10, CYP26B1, SNAP25,
RBM47, PHKA2, STAT6, KRT17, CYB5A, KRT8, SPRR2B, RAB13, GLDC, CHD4, KPNA6, RCAN2, FAM3C, CCDC92, FTSJ3, RAD9A, MT2A, RRBP1, KCNJ16, C9, HAL, SCPEP1, TRAPPC3, CPM, SLC20A1,
ACSL4, CLNS1A, FGG, CRP, KRT5, PAK1, KRT23, AKR1B10, LHFPL6, VCL, KIF14, ALCAM, MED22, ORM1, MTCL1, CYP27B1, AQP1, TAGLN, JUP, LSM5, GAB2, ANPEP, ANO1, FLT3, SLC25A24,
SUPV3L1, CERK, RIC8A, EIF4G1, GAA, PLXND1, ATP5PD, SPRR3, ZNF148, IMPA2, CRYBG1, PTGIS, GBP2, OLFML3, CREB3L2, NAV3, ALDH1A3, SYT1, USP10, FAM193A, NEFH, SFTPA2, FXYD5, KRT6B, WDR13,
RPS26, IGFBP6, CXCL14, TMEM135, CD72, SLC26A2, CIAO3, RASGRP2, INA, FLRT2, IER2, EHD2, PDGFC, SFN, WASHC4, ELK3, NPY1R, MEST, LAPTM4B, USP9Y, PVALB, PLXNB2, ZNF512B, DRAM1, RAP1GAP2,
CPA4, RABEP2, ERLIN1, AREG, PXDN, CYFIP1, TFPI, RAB29, CRHBP, DKK1, ECM1, SEC14L1, FOXF1, SCGB2A2, KRT6A, ALDOB, HABP2, CDIP1, ADIRF, NR1H3, MYO7A, GALNT7, LGALS3BP, SEC61A1, ADGRE1,
FADD, NPR3, KRT16, SGSM2, HOXC10, S100A7, PBX1, VPREB1, TIMM13, AMIGO2, DYNLRB1, KIAA0040, KRT14, TIMM17B, BRD4, DEFB1, PCDH17, IL1B, DHCR7, TNPO3, GATM, SREBF1, DSP, FLRT3, TMEM131L,
LSM7, AP2A2, NUP85, SERPINB2, SIRT3, MYOF, HMG20B, BHMT2, RCN1, EXOC7, ATP10D, PLAAT3, MAOB, TM4SF4, FANCG, SPINK1, TTR, CGA, ARMCX3, INTS3, PACSIN2, FN1

Down-regulated or lower (245):
ACP5, AEBP1, AGR2, AKAP12, ALDH1A2, ALDH2, ALDH3A1, AMACR, AOC1, AOPEP, AP1S2, AQP9, ARPP19, ARPP21, ASPN, ATF3, ATP10A, ATXN1, BCL2A1, BHLHE41, BZW1, C1QTNF3, CAMP, CASP10, CCL20,
CCNB2, CD14, CD177, CD9, CDC42EP3, CDKN1A, CEACAM1, CEACAM5, CEACAM6, CEACAM7, CEBPG, CEMIP, CHI3L1, CHI3L2, CLCA1, CLCA4, CLDN3, CLDN8, COL6A3, COLEC12, COXFA4L2, CPE, CRIP1, CSGALNACT1, CST3,
CTSK, CTSS, CTSZ, CXCL1, CXCL3, CXCL5, CXCL8, CYBA, CYP2J2, DACH1, DAZAP2, DCN, DES, DHCR24, DHRS9, DNAJC12, DOCK4, EFHC2, EML1, EMP2, EMX2, ENO2, EPHB2, ESR1, ESRP1,
FABP6, FABP7, FAM107A, FAM171A1, FCGBP, FCGR2B, FKBP1B, FMOD, FOXG1, FOXJ1, FZD10, FZD5, GCH1, GCNT3, GDE1, GDF15, GGH, GNAS, GPM6B, GPNMB, GSTA4, HEY1, HIGD1A, HLA-DQA1, HMOX1,
HSPA2, IFI27, IFI44, IFI44L, IFI6, IFRD2, IL13RA2, INHBA, INSM1, IRS2, ITM2A, KDM3A, KLF4, KRT19, KYNU, LAMA3, LAMP5, LCN2, LEF1, LEFTY1, LGR5, LMCD1, LPAR6, LPXN, LRP4,
LTF, LXN, LYZ, MFHAS1, MLF1, MLPH, MMP1, MMP10, MMP12, MMP13, MMP3, MORC4, MOXD1, MS4A12, MTERF3, MUC16, MUC2, MUC4, MUC5B, MYBPC1, MYH11, MYO5C, NAMPT, NEBL, NFATC3,
NPIPB3, NR1D2, NUTF2, PALMD, PBK, PCP4, PDE4DIP, PDE9A, PDGFRL, PDK1, PDLIM3, PDLIM4, PDZRN3, PELI1, PER2, PKIA, PLA2G2A, PLAT, PLCB1, PLN, PON3, PRKACB, PRUNE2, PSD3, PTGS2,
PTK6, QPCT, RAB32, RAB9A, RAMP1, RARRES1, RBP1, RELN, RFK, RGCC, RHOBTB3, RNASET2, RNF103, RNF139, RNF144A, ROBO1, RORA, RSAD2, RSL24D1, S100P, SDC2, SEMA3B, SERINC5, SERPINA1, SERPINA3,
SIDT1, SINHCAF, SLC1A1, SLC1A3, SLC25A14, SLC39A8, SLC44A4, SLC6A14, SMC1A, SNAI2, SNCAIP, SPAG1, SPCS1, SPOCK2, SPON1, SQOR, SRPX, STC1, STEAP1, STUB1, TCIM, TFF1, TFF3, TGFBI, TMEM123,
TMEM14B, TMEM158, TMEM47, TMPRSS2, TNFAIP2, TOB1, TPPP3, TSPAN1, TSPAN6, TSPAN8, TSPYL5, TWIST1, UBE2E3, VLDLR, WFDC2, ZDHHC11, ZG16, ZNF106, ZNF274, ZNF423
